# BAY1125976_HS-578T

Organism: Homo sapiens
Source: Harmonizome dataset Tahoe Therapeutics Tahoe 100M Perturbation Atlas
Set type: drug perturbation
Association: gene-drug perturbation associations by differential expression of gene following drug perturbation
Measurement: gene expression by RNA-seq

BAY1125976 perturbation in HS-578T cell line (Tahoe Therapeutics)

Increased expression (100):
MYH9, HSP90B1, MT2A, VIM, FN1, ENO1, CALR, HSP90AB1, PPP1R15A, PLOD2, HSPA5, PLEC, LDHA, TMSB10, ASPH, EEF2, IGFBP7, NPM1, NFE2L1, HYOU1, LAMC1, RPL3, STAT1, YWHAZ, PKM,
LGALS1, GOLGB1, IFI6, ZSWIM6, RPL23, B2M, RPL7, SERPINE1, HSP90AA1, RPS3, TPI1, RPL26, ANGPTL4, RPS8, BRD2, RPS19, POSTN, SP100, PDIA3, ALCAM, EXT1, TMSB4X, RACK1, FAM107B, RPS12,
PARP14, SOD2, ITGB1, HNRNPA2B1, DCBLD2, HNRNPA1, EIF1, PDLIM5, HDAC9, RPL19, CALU, TPM3, CANX, TNIP1, HSPA8, EDIL3, DSPP, RPL36, PDIA6, RPL17-C18orf32, MBNL1, RPL13A, VCL, EIF4G1, APP,
EEF1G, ERRFI1, LOC112694756, CSF1, RPS17, BNIP3, NFATC2, COL3A1, EIF4A1, MSN, RPLP2, CALM2, CALM1, MICAL2, FNDC3B, MYL6, RCN1, SON, SKP1, RPL4, SQSTM1, RPL31, TPM2, HDLBP, TNFAIP3

Decreased expression (100):
- IGFBP3 (insulin like growth factor binding protein 3)
- NDRG1 (N-myc downstream regulated 1)
- COL1A1 (collagen type I alpha 1 chain)
- CADM1 (cell adhesion molecule 1)
- TIMP3 (TIMP metallopeptidase inhibitor 3)
- TRIO (trio Rho guanine nucleotide exchange factor)
- CDH13 (cadherin 13)
- DPYD (dihydropyrimidine dehydrogenase)
- ATP13A3 (ATPase 13A3)
- CXCL8 (C-X-C motif chemokine ligand 8)
- PDE10A (phosphodiesterase 10A)
- UBR5 (ubiquitin protein ligase E3 component n-recognin 5)
- COL6A3 (collagen type VI alpha 3 chain)
- F3 (coagulation factor III, tissue factor)
- RICTOR (RPTOR independent companion of MTOR complex 2)
- ELL2 (elongation factor for RNA polymerase II 2)
- DLG1 (discs large MAGUK scaffold protein 1)
- QKI (QKI, KH domain containing RNA binding)
- ERO1A (endoplasmic reticulum oxidoreductase 1 alpha)
- NKAIN3 (sodium/potassium transporting ATPase interacting 3)
- JARID2 (jumonji and AT-rich interaction domain containing 2)
- ZNF292 (zinc finger protein 292)
- COL1A2 (collagen type I alpha 2 chain)
- TM4SF1 (transmembrane 4 L six family member 1)
- ZBTB20 (zinc finger and BTB domain containing 20)
- SEMA5A (semaphorin 5A)
- DOCK5 (dedicator of cytokinesis 5)
- CLMP (CXADR like cell adhesion molecule)
- GBE1 (1,4-alpha-glucan branching enzyme 1)
- RERE (arginine-glutamic acid dipeptide repeats)
- USP3 (ubiquitin specific peptidase 3)
- RBPJ (recombination signal binding protein for immunoglobulin kappa J region)
- HMGA2 (high mobility group AT-hook 2)
- RLF (RLF zinc finger)
- PTPN12 (protein tyrosine phosphatase non-receptor type 12)
- IER3 (immediate early response 3)
- LOXL2 (lysyl oxidase like 2)
- SNX9 (sorting nexin 9)
- FMNL2 (formin like 2)
- SPAG9 (sperm associated antigen 9)
- PTK2 (protein tyrosine kinase 2)
- TMEM165 (transmembrane protein 165)
- WSB1 (WD repeat and SOCS box containing 1)
- SPARC (secreted protein acidic and cysteine rich)
- TRPS1 (transcriptional repressor GATA binding 1)
- TRAM1 (translocation associated membrane protein 1)
- CD109 (CD109 molecule)
- RUNX1 (RUNX family transcription factor 1)
- HYCC1 (hyccin PI4KA lipid kinase complex subunit 1)
- NPEPPS (aminopeptidase puromycin sensitive)
- MTSS1 (MTSS I-BAR domain containing 1)
- ITGA5 (integrin subunit alpha 5)
- REV3L (REV3 like, DNA directed polymerase zeta catalytic subunit)
- NAMPT (nicotinamide phosphoribosyltransferase)
- BHLHE40 (basic helix-loop-helix family member e40)
- UGCG (UDP-glucose ceramide glucosyltransferase)
- MEDAG (mesenteric estrogen dependent adipogenesis)
- SUPT3H (SPT3 homolog, SAGA and STAGA complex component)
- MRPS6 (mitochondrial ribosomal protein S6)
- ADAMTS6 (ADAM metallopeptidase with thrombospondin type 1 motif 6)
- KIF13A (kinesin family member 13A)
- KMT2E (lysine methyltransferase 2E (inactive))
- RTN4 (reticulon 4)
- CAMTA1 (calmodulin binding transcription activator 1)
- GOLGA4 (golgin A4)
- TRAM2 (translocation associated membrane protein 2)
- SKIC3 (SKI3 subunit of superkiller complex)
- BBX (BBX high mobility group box domain containing)
- MAML2 (mastermind like transcriptional coactivator 2)
- MTDH (metadherin)
- SGIP1 (SH3GL interacting endocytic adaptor 1)
- NALF1 (NALCN channel auxiliary factor 1)
- NAV2 (neuron navigator 2)
- SLC39A14 (solute carrier family 39 member 14)
- MARCHF6 (membrane associated ring-CH-type finger 6)
- KDM5B (lysine demethylase 5B)
- ABCA1 (ATP binding cassette subfamily A member 1)
- KCTD9 (potassium channel tetramerization domain containing 9)
- SLC5A3 (solute carrier family 5 member 3)
- FOXJ3 (forkhead box J3)
- INHBA (inhibin subunit beta A)
- MMP3 (matrix metallopeptidase 3)
- RBM39 (RNA binding motif protein 39)
- RAB1A (RAB1A, member RAS oncogene family)
- PDPK1 (3-phosphoinositide dependent protein kinase 1)
- AKT3 (AKT serine/threonine kinase 3)
- EHD2 (EH domain containing 2)
- SBF2 (SET binding factor 2)
- UBC (ubiquitin C)
- PRR16 (proline rich 16)
- CCNL1 (cyclin L1)
- UBE2E2 (ubiquitin conjugating enzyme E2 E2)
- HP1BP3 (heterochromatin protein 1 binding protein 3)
- HELZ (helicase with zinc finger)
- MT1X (metallothionein 1X)
- RAB6A (RAB6A, member RAS oncogene family)
- PTP4A2 (protein tyrosine phosphatase 4A2)
- HOOK2 (hook microtubule tethering protein 2)
- GRB10 (growth factor receptor bound protein 10)
- HIP1 (huntingtin interacting protein 1)
